# AZD8055

Organism: Homo sapiens
Source: Harmonizome dataset DeepCoverMOA Drug Mechanisms of Action
Set type: drug perturbation
Association: gene-small molecule associations by differential expression of gene following small molecule perturbation
Measurement: protein expression by mass spectrometry

High expression (98):
PDCD4, COQ8A, SLC43A2, CBX7, DUSP4, SEMA3B, IRS2, SERPINE1, PCMTD2, PABIR2, AHNAK2, REXO1, CYP24A1, PBXIP1, TRIM2, ROBO3, DAP, H1-0, H1-10, NIPSNAP3A, KLHL36, APOBEC3G, CD55, RASSF1, NUCKS1,
MSRB2, KIAA1210, LTBP3, TTN, NDRG1, ADIRF, DHRS2, ALDH6A1, PPTC7, ZNF7, ZNF22, GPRC5A, SLC44A2, IFT140, PRG4, CEP68, C1QTNF3, FBXW4, LAMB2, ALPK3, H6PD, NR3C1, PTGR3, PCBD2, SELENOH,
SLC2A4RG, HLA-F, MT1L, ABLIM2, NDUFA11, NADK2, BAG1, RBL2, TFDP2, LRP11, RTN2, CBR4, MT1F, PPL, AMZ2, HSD17B8, RPUSD3, UNKL, MRC2, TSPAN3, SYK, GRB7, ACSM3, DECR2, SYTL1,
CHMP1B, FOXO1, GRN, RNASE4, ZNF646, DHTKD1, FZD7, SLC49A4, MYADM, NFATC2, VTN, MBLAC2, TCEA3, RIN3, FBXL4, SPATA20, TCF7L2, TRIAP1, TMEM87B, C14orf93, TRHDE, F5, WDTC1

Low expression (99):
- MIGA2 (mitoguardin 2)
- HIF1A (hypoxia inducible factor 1 subunit alpha)
- GREB1 (growth regulating estrogen receptor binding 1)
- HMGCR (3-hydroxy-3-methylglutaryl-CoA reductase)
- GCH1 (GTP cyclohydrolase 1)
- GABARAPL2 (GABA type A receptor associated protein like 2)
- PSRC1 (proline and serine rich coiled-coil 1)
- BUB1 (BUB1 mitotic checkpoint serine/threonine kinase)
- SESN2 (sestrin 2)
- SLC1A3 (solute carrier family 1 member 3)
- PML (PML nuclear body scaffold)
- STC2 (stanniocalcin 2)
- AEN (apoptosis enhancing nuclease)
- CDC20 (cell division cycle 20)
- CENPE (centromere protein E)
- KPNA2 (karyopherin subunit alpha 2)
- MAGEA2 (MAGE family member A2)
- ANKRD52 (ankyrin repeat domain 52)
- TPGS1 (tubulin polyglutamylase complex subunit 1)
- PLK1 (polo like kinase 1)
- PRELID3B (PRELI domain containing 3B)
- AAGAB (alpha and gamma adaptin binding protein)
- HMGCS1 (3-hydroxy-3-methylglutaryl-CoA synthase 1)
- KIAA0753 (KIAA0753)
- MKLN1 (muskelin 1)
- MTMR4 (myotubularin related protein 4)
- ABHD18 (abhydrolase domain containing 18)
- ADCY10 (adenylate cyclase 10)
- SHCBP1 (SHC binding and spindle associated 1)
- CCNB1 (cyclin B1)
- MICA (MHC class I polypeptide-related sequence A)
- CCNB2 (cyclin B2)
- DLGAP5 (DLG associated protein 5)
- UBE2S (ubiquitin conjugating enzyme E2 S)
- HYLS1 (HYLS1 centriolar and ciliogenesis associated)
- CDKN3 (cyclin dependent kinase inhibitor 3)
- LZTS1 (leucine zipper tumor suppressor 1)
- DNAJB5 (DnaJ heat shock protein family (Hsp40) member B5)
- UBE2R2 (ubiquitin conjugating enzyme E2 R2)
- LTV1 (LTV1 ribosome biogenesis factor)
- SLC1A4 (solute carrier family 1 member 4)
- IGFBP2 (insulin like growth factor binding protein 2)
- SLC7A11 (solute carrier family 7 member 11)
- ATG4C (autophagy related 4C cysteine peptidase)
- PIMREG (PICALM interacting mitotic regulator)
- GATD1 (glutamine amidotransferase class 1 domain containing 1)
- MAP1LC3B2 (microtubule associated protein 1 light chain 3 beta 2)
- PTTG1 (PTTG1 regulator of sister chromatid separation, securin)
- GTSE1 (G2 and S-phase expressed 1)
- TTK (TTK protein kinase)
- SPRTN (SprT-like N-terminal domain)
- TOP2A (DNA topoisomerase II alpha)
- CDC6 (cell division cycle 6)
- TYMS (thymidylate synthetase)
- B4GALT5 (beta-1,4-galactosyltransferase 5)
- ABCF2 (ATP binding cassette subfamily F member 2)
- SLC6A6 (solute carrier family 6 member 6)
- SEMA7A (semaphorin 7A (JohnMiltonHagen blood group))
- DUSP14 (dual specificity phosphatase 14)
- PFKFB1 (6-phosphofructo-2-kinase/fructose-2,6-biphosphatase 1)
- ANLN (anillin, actin binding protein)
- RAD54B (RAD54 homolog B)
- LRR1 (leucine rich repeat protein 1)
- PCLAF (PCNA clamp associated factor)
- ZMYND19 (zinc finger MYND-type containing 19)
- EIF1AD (eukaryotic translation initiation factor 1A domain containing)
- RRM2 (ribonucleotide reductase regulatory subunit M2)
- CHKA (choline kinase alpha)
- ATG4A (autophagy related 4A cysteine peptidase)
- KLHL22 (kelch like family member 22)
- SGO2 (shugoshin 2)
- CLSPN (claspin)
- KNL1 (kinetochore scaffold 1)
- CDC123 (cell division cycle 123)
- TPM2 (tropomyosin 2)
- PRR11 (proline rich 11)
- TACC3 (transforming acidic coiled-coil containing protein 3)
- ZCCHC2 (zinc finger CCHC-type containing 2)
- CDC34 (cell division cycle 34, ubiquitin conjugating enzyme)
- SACK1D (scaffolding CK1 anchoring protein D)
- TTC39B (tetratricopeptide repeat domain 39B)
- KCTD5 (potassium channel tetramerization domain containing 5)
- BUB1B (BUB1 mitotic checkpoint serine/threonine kinase B)
- SHQ1 (SHQ1, H/ACA ribonucleoprotein assembly factor)
- HMMR (hyaluronan mediated motility receptor)
- GLUL (glutamate-ammonia ligase)
- CENPH (centromere protein H)
- SLC1A5 (solute carrier family 1 member 5)
- AFAP1 (actin filament associated protein 1)
- RAB3A (RAB3A, member RAS oncogene family)
- FPGS (folylpolyglutamate synthase)
- OSMR (oncostatin M receptor)
- GYG1 (glycogenin 1)
- MAP7D1 (MAP7 domain containing 1)
- ODC1 (ornithine decarboxylase 1)
- ALKBH6 (alkB homolog 6, nucleotide demethylase)
- AMD1 (adenosylmethionine decarboxylase 1)
- EDRF1 (erythroid differentiation regulatory factor 1)
- PPP2R3A (protein phosphatase 2 regulatory subunit B''alpha)

Link: https://pubchem.ncbi.nlm.nih.gov/compound/25262965
